Set: CPC006 VCAP 6H-sid 26681509-88.8
Species: Homo sapiens
Database: Enrichr library LINCS L1000 Chem Pert
Set type: genes differentially expressed after treatment with a drug or compound
Resource: https://clue.io/

Up-regulated or higher (89):
AASS, ABAT, ABCA1, ABL1, ADH5, AFF1, AMT, AMZ2, AOX1, ARHGAP12, ARID4B, ASB4, ASPN, ASRGL1, ATF2, BATF, C2CD5, C5, CACYBP, CASKIN2, CBLL1, CD40, CDHR1, CEP76, CEP97,
CFAP45, CHRDL1, CLCNKB, CLTA, CLU, CMAS, CTF1, DBH, DBP, DEFB1, DICER1, DSG2, ENSA, ERGIC3, ERLIN1, FBXO24, G3BP2, GPD2, GRID2, IGKC, JMJD7, JUN, KCNJ5, KDM4A, KIAA0894,
KLHL35, KRT4, LOXL1, MEAK7, MIA2, MVB12B, NAXD, NOTCH1, NOX1, NPHP4, NPRL3, NR0B1, NR0B2, NR3C1, P2RY2, PACC1, PKP3, PPFIBP2, PRG4, PTGDR, PTK2B, PTPN21, RBM15B, SASH3, SMYD3,
SOS2, SYNGR3, SYNRG, TAF4, TAX1BP1, TCP11L1, TGM2, THY1, TMEM231, TMEM258, TRIM13, WWOX, XIST, XK

Down-regulated or lower (45):
AAK1, ABHD2, APMAP, ATF7IP, B4GALT7, BCAS1, BTC, CALU, CAPRIN2, CDC14B, CEBPE, CHMP6, CLINT1, COBLL1, CSGALNACT2, CYP20A1, DHRS9, DNPH1, DNTTIP2, DPP6, DPY19L2P2, DTNB, EED, EIF4B, ENPP1,
ERP44, ESS2, ETV6, EXTL1, FKBP4, FOS, GEMIN2, H4C5, HAL, HLA-DRA, HMGCS1, HS3ST1, LPGAT1, LRP10, PPIL2, SESN1, SMNDC1, TMEM230, ZNF821, ZSCAN5A
